Influenza A_mouse_blood, 3 days post-infection_GSE57384_microbe:301
Mus musculus, Enrichr library Microbe Perturbations from GEO

Study: GSE57384
Set type: genes differentially expressed after infection
Resource: http://www.ncbi.nlm.nih.gov/geo/

Up-regulated or higher (376):
Arln, A530040E14Rik, AB124611, Acod1, Actg1, Adgre1, AI607873, Akr1a1, Aldh2, Alox12, Alox15, Alox5ap, Anxa1, Anxa2, Apobec1, App, Arhgef12, Arpc1b, Arpc3, Arrdc3, Asprv1, Atf3, Atp1a3, Atp5f1e, Atp6v0c,
Atp6v0e, Atp6v1b2, Atp6v1f, Bank1, BC028528, Bcap31, Bcl2a1a, Bcl2a1d, Bin3, Bpgm, Bsdc1, Bst1, Bst2, Sp140l2, C1qa, C1qb, C1qc, C3, C3ar1, C4b, C5ar1, Cald1, Calml4, Camp, Cap1,
Capg, Ca6, Casp1, Casp4, Ccl2, Ccl3, Ccl6, Ccl9, Ccnd2, Ccpg1, Ccrl2, Cd14, Cd180, Cd300ld, Cd300lf, Cd33, Cd37, Cd38, Cd44, Cd52, Cd5l, Cd68, Cd74, Cd9, Cdkn1a,
Cdr2, Ceacam1, Cfb, Cgnl1, Chil3, Chmp2a, Chmp4b, Clec1b, Clec4a3, Clec4d, Clec4e, Clec7a, Clic1, Cnih4, Cox17, Cox4i1, Cox5a, Cox6b1, Cpne3, Crip1, Csf2rb, Csf3r, Cst3, Ctsb, Ctsd,
Ctsh, Ctss, Ctsz, Cxcl2, Cxcr2, Cyba, Cybb, Dazap2, Dbi, Ddx60, Dhrs7, Dstn, Dusp1, Dynlt1a, Dynlt2b, Ear10, Ecm1, Ednrb, Egr1, Egr2, Eif2ak2, Emilin2, Emp3, Eno1, Etfb,
Evi2a, F10, F5, Fabp7, Fam111a, Fau, Fcer1g, Fcgr3, Fcgr4, Fgl2, Fis1, Fkbp2, Fn1, Fos, Fpr1, Fpr2, Ftl1, Fuca1, Fxyd5, G6pdx, Gabarap, Gbp2, Gbp2b, Gbp3, Gbp7,
Gcnt2, Gda, Glrx, Glul, Gm10481, Gm10684, Gm5150, Gm5177, Cstdc4, Gm6981, Gm7609, Gnai2, Gngt2, Lilrb4b, Gpx1, Grina, Grn, Gsr, Gvin1, Gyg1, H2-Aa, H2-Ab1, H2-DMa, H2-Eb1, H2-L,
H2-T24, H2bc4, Hcls1, Hdc, Herc6, Hp, Ifit3b, I830077J02Rik, Idh1, Ier3, Ifi27l2a, Ifi30, Ifih1, Ifit1, Ifit2, Ifit3, Ifitm1, Ifitm2, Ifitm3, Ifitm6, Ifnar2, Igkv1-117, Igsf6, Il13ra1, Il1b,
Il1r2, IL1F9, Irf7, Irgm2, Isg15, Isg20, Itgam, Itgb2, Itm2b, Jaml, Klra2, Krtcap2, Lamp1, Lamp2, Lbp, Lcn2, Lgals1, Lgals3bp, Lgals9, Lilra6, Lilrb4a, Litaf, LOC100038947, LOC433053, Lrg1,
Lsp1, Lst1, Ltf, Ly6c1, Ly6e, Ly6a, Ly86, Lyn, Lyz2, Map1lc3b, Mcemp1, Mcl1, Mfsd1, Mir682, Mir692-1, Mmp8, Mmp9, Ifi211, Mpeg1, Mpo, Mrgpra2a, Mrps21, Ms4a1, Ms4a6c, Msr1,
Msrb1, Mtpn, Myadm, Myc, Myl9, Myo1f, Nfil3, Nfkbia, Nfkbiz, Ngp, Nme2, Nmi, Npc2, Ear1, Ear2, Nt5c3, Nucb2, Nupr1, Oas1a, Oas2, Oas3, Oasl2, Pcbd2, Pde7b, Pf4,
Pgd, Pglyrp1, Phf11a, Phf11d, Pilra, Pira2, Pla2g7, Plaat3, Plac8, Plaur, Plbd1, Pld4, Plek, Plin2, Plk2, Plp2, Plscr1, Pnp2, Pomp, Pram1, Prg2, Prg4, Prkar2b, Prr13, Psap,
Psmb9, Psmd14, Ptgs2, Ptpn12, Ptprj, Pycard, Pygl, Rab7, Rassf4, Retnlg, Rgs1, Rgs2, Rigi, Rn4.5s, Rnf130, Rsad2, Rsu1, Rtp4, S100a10, S100a11, S100a4, S100a6, S100a8, S100a9, Saa3,
Samd9l, Samhd1, Scpep1, Sdc3, Sdcbp, Selplg, Serp1, Serpinb2, Sh3bgrl3, Sirpa, Skap2, Slfn1, Slfn2, Slfn4, Slpi, Smpdl3a, Snap23, Snapc5, Spi1, Srgn, St3gal5, Stxbp3-ps, Tagln2, Taldo1, Tarm1,
Tgfbi, Tgtp1, Thbs1, Themis2, Tlr13, Tlr2, Tmbim4, Tor3a, Trafd1, Trem1, Trem3, Trib1, Trim30a, Trim30b, Trim30d, Trmt112, Txn1, Txndc17, Tyrobp, Unc93b1, Vamp8, Vim, Wfdc17, Wfdc21, Zbp1,
Zyx

Down-regulated or lower (224):
Stmn1, Luc7l3, Peli1, Prrc2c, Tmem258, Matr3, Aftph, Itm2a, Gbp8, Npm1, Ddx46, Rsrc2, Cdk11b, Dgkz, Il7r, Inpp4b, Pdcd4, Dynlrb1, Itk, Hnrnph3, Fyb1, Snrnp70, Cd27, Mns1, Mapk1ip1l,
Srpk1, Clk1, Lat, Mtf2, Hnrnpa1, Slc38a2, Dusp10, Syncrip, Gm6793, Sf3b1, Anp32e, mt-Co2, Arid1a, Tox, Utrn, Themis, Lbh, Rbm8a, Cnot1, Ccr9, Rnase6, Srsf2, Supt20, Hnrnpk, Dgka,
Atf7ip, Gm15455, Top2b, Dnaja1, Esyt2, Sesn1, Kmt5b, Cd8b1, Gm15466, Cd3d, Srsf1, Ddx5, Chd2, S1pr1, Tra2b, Cd8a, Hnrnpdl, Ptprc, Hmgn1, Glcci1, Nsg2, Prkcq, Rpl30, Tcf20, Med13,
Snora75, Slc9a9, Tcf7, Lck, Prpf4b, Snord95, Aqp11, Srsf5, Bex3, Tex261, D130062J21Rik, Thy1, Cul3, Bptf, Rbm39, Ube2d3, Myb, Rbm5, Gimap6, Trp53inp1, Mgst2, Mllt3, Nxf1, Phxr4, Hsp90ab1,
Klhl6, Clk4, Snora3, Satb1, Rhoh, Rag1, H2bc13, Creb1, Malat1, Pabpn1, Arpp21, Xist, Hba-a1, Nktr, Snora30, Taf15, Pan3, Hnrnpul2, Eif4a2, Clk3, Chd4, Fubp1, Atrx, Grap2, Hnrnpd,
Pnisr, Nipbl, Snrpf, Snord104, Trav12-2, A130014H13Rik, Znrf1, Lef1, Txk, Wnk1, Cbl, Krtap5-3, Skap1, Mm2pr, Cd28, Rapgef6, Arhgef1, Srrm2, Rasgrp1, Snora7a, Atp6-ps, Dhx15, Ppp1r12a, Srcap, Trav14d-3-dv8,
Hnrnpf, Snora23, Trdv2-2, Rgs10, Gm10825, Hnrnpa2b1, Kmt2a, Chd3, Mir703, Hnrnph1, Xlr4c, Gramd2b, Rras2, Sf1, Prpf38b, Rasa1, Luc7l2, Kdm5a, Rock1, Mier1, Rad21, Lrch3, Smarce1, AI504432, Snord14e,
Pum2, Ets1, Anp32b, Mbnl1, Anp32a, Cpsf6, Macf1, Ube2d2a, Gatad2b, Prkch, Snora5c, Akap8, Rps17, Dntt, Trav4d-4, Bclaf1, Pnn, Hnrnpa3, Cd3g, Hmgb2, Srsf3, Ciart, Gm12191, Fnbp4, AY036118,
Sfpq, AI503316, Hbb-bt, 2610005L07Rik, Rbm25, Arl6ip1, Tpt1, Hnrnpu, Snora31, Ythdc1, Sh3kbp1, Ikzf1, Itpr2, Smc4, Pabpc1, Ogt, Snord82, Pds5a, Strbp, Caprin1, Nfatc3, Mir207, Cd3e, Phf20l1
